Organism: Mus musculus
Source: Enrichr library RNAseq Automatic GEO Signatures Mouse
Set type: genes differentially expressed between conditions of a GEO RNA-seq study

Up-regulated or higher (250):
Ggt5, Tns3, Epha3, Sgcb, Zfp704, Unc5b, Ar, Igkv19-93, Nqo1, Or2ag2b, Sspn, Cxcr4, Ccl2, Gabra3, Gpr137b, Stag1, Acap1, Ccn2, Smoc2, Sp140l2, Irf7, Gsn, Foxs1, Eda2r, Svep1,
Plekha1, Cdhr5, Arhgap10, Usp35, Igf1r, Pdgfra, Adam11, Calcrl, Emp1, Mmd2, Znf41-ps, Cd63, Ric3, Chrdl1, Mmp2, Cygb, Lhx2, Lgalsl, Htatip2, Vmn1r65, Synpo, Tcf4, Adm, Gm11843, Phlda3,
Naalad2, Adamts5, Gpx3, Ly6e, Pde1a, Arb2a, Ntrk2, Btla, Noct, Dmrta1, F8, Rgma, Cacna2d1, Vat1, Ighm, Slc16a5, Atxn1, Fcer2a, Sack1f, Panx1, Gm21064, Gm2619, Mical1, Tcf21, Esm1,
Septin7, Amz1, Enpp6, Anxa1, Kcnip3, Tm4sf1, Dhrs9, Olfml3, Olfm3, Basp1, Cx3cr1, Gpr153, Gpat2, Cd36, Trim30d, Igkv4-55, Cavin1, Ccdc88a, Cdkn2a, Rpl5, Tbkbp1, Clec14a, Cerkl, Atf5, Clstn3,
Tmem71, Cdh19, Mtnr1a, Sdk2, Gm15501, Raet1d, Pianp, Gm8325, Pamr1, Tbc1d4, Nebl, Pclo, Pcdh7, Efemp1, Galns, Abcc9, Gm7609, Tnfaip2, Ighd, Ednra, Plxna4, Hycc1, Rbm3, Rragd, Shisa2,
Erdr1x, Ccdc3, Ighg1, Timp2, Nid2, Zfpm2, Csprs, Htra1, Slc16a1, Ltbp4, Traf3ip2, Fam180a, Pdk4, Gm15433, Apba2, Ikzf2, Dzip1, Cryl1, Clec4e, Zfp677, Fbxo40, Lbh, Cnn2, Hsf2bp, Ltbp1,
Gucy1a2, Sorl1, Tiam2, Col6a3, Gas7, Galnt15, Gstp2, Slpi, Mthfr, Papln, Wt1, Pax8, Cdk14, Wdfy4, Mmp12, Tnf, Pcdh11x, Osbp2, Pla2r1, Satb1, Rcan3, H2-Ob, Cd300lb, Rnf144a, Gpat3,
Celsr1, Capn6, Ms4a4d, Nt5c2, Dkk3, A4galt, Hamp, Robo2, Rcn3, Osbpl3, Itpripl1, Nudt11, Prkca, Naip2, Itgb5, AC149090.1, Gramd4, Shisa3, Raet1e, Podn, Ehbp1l1, Arhgap24, Angptl2, Tmcc3, Igkc,
Mrc2, Or5m11b, Uvssa, Zap70, Hpgds, Id3, Myo9a, Zfp992, Pdgfb, Aldh1a3, Tmem51, Tmpo, Vim, GM21967, Ifi27, Pcolce, Tmem65, Cux2, Ntn4, Tnxb, Ppp1r16b, Ccdc171, Esr1, Sparcl1, Msl3l2,
Prps2, Ski, Gdf6, Tm6sf2, Gal3st1, Slc28a1, Tmsb10, Serpinb1a, Pdgfrb, Timp3, Gm44245, Enpp1, Gpnmb, Sult2a7, Tuba1a, Loxl1, Adamts2, Cplane1, Havcr2, Fitm1, Ogn, Gm5108, Scn1b, Mamdc2, Nrip1

Down-regulated or lower (250):
Narf, St3gal5, Stradb, Atp1a1, Prdx5, Ndufb3, Klhl2, Serpina3k, Mup21, 2310061I04Rik, Cdip1, Psmb3, Fbxo31, Angptl4, Acox3, Ulk2, Zw10, Urod, Map2k2, Cyp4a31, Tedc2, Tonsl, Stx16, Slc25a17, Ces3b,
Abcd4, Dad1, Phaf1, Keg1, Lars2, Ndufc1, Chd3, Slco1a1, Mup-ps12, Gtf2a2, Ces3a, Tmx4, Hsd17b2, Tsc22d3, Dnaaf5, Exosc5, Bglap3, Osgin1, Ugt3a2, Igfbp1, Phyhd1, Il15ra, Ces2c, Enpp2, Rcl1,
Igf2r, Pfkfb1, Higd2a, Mocs1, Adgrf1, Col13a1, Ubl7, Dnah2, GM15662, Spns1, Ugt1a6a, Fcgrt, Ivns1abp, Wbp1, Ndufv1, Ell2, Phpt1, Gm9826, Zcwpw1, Acsm3, Gfra1, Galntl6, Clec2h, Prkcsh, Slc31a1,
Pigu, Slc39a4, Echdc2, Eif4ebp3, Pdhx, Rnasek, Ccdc169, Ecsit, Ndc1, Nop16, Slc25a20, Tmt1a, Gstp1, Sdc4, Atp6v1d, Sgsm1, Phf8, Tctn3, Ndufa1, Mms19, Cyp4f13, Camk2b, RP23-218K15.5, Apom, Abtb1,
Shld2, Ces4a, Ppt2, 1810055G02Rik, Mtrr, Lrpprc, GM43796, Rbbp4, Gm5859, Grtp1, Chd9, Atp6v0b, Serpina1c, Cdc123, Polr1a, Eif2ak1, Bfar, Igfbp4, Rmc1, Trp53inp2, Slc25a33, F11, Cobl, Prpf6, Ndufs8,
Me3, Naa60, Gm10600, Nme2, Ttc39c, Ace2, Miga1, Inhca, GM20390, Gm4956, Ahsg, Mpzl2, Atp5mc1, Mrpl38, Dmac2, Mup-ps13, Ppib, Abcg2, Rps6kb2, Bcas3, Epb41l4b, Gm13301, Sun2, Psenen-ps, Cyp1a2,
Gnb1l, Gcgr, Abhd6, Prep, Cyp4v3, Rnh1, Serpina9, Lgals4, Cyp2d11, Gm2673, Taldo1, Mcm10, Atp6v1f, Rangap1, Chchd7, Hao1, Gemin2, Kbtbd8, Grhpr, Tuft1, Ubald1, Ubxn6, Enpp5, Styx, Tomm6,
Gpc4, Rasal2, Wdr83os, Obp2a, Hes6, Acaa1a, Col27a1, Higd1a, Zfp969, Rrp8, Pex14, Tspan33, Timm9, Pfdn2, Prr3, Gm21992, Wnk4, Atp5f1e, Hsd3b5, Slc27a2, Dtnb, Coa3, Rapgef4, Cyp2j6, Akr1c12,
Mug1, Mrps14, Grem2, Isoc2a, Mup3, Serpina1e, Spc25, Styk1, Acot8, Tpgs2, Azin1, Cyp2d10, Mettl13, Med12l, Creb3l3, Slc1a2, Cox6a1, Hsd3b3, Selenbp2, Cyp4a12b, R3hdm4, Atxn7l1, Eci2, Rdh7, Clpb,
Sra1, Tmem79, Chd7, Micos13, Actr6, Adcy4, Adh6-ps1, Atp5mc3, Ugt2b1, Cideb, Cltb, Fgf1, Scrn2, Gm12918, Pop5, Snrpg, Nars2, Cd276, Cnbd2, Aadac, Pmpcb, Sort1, Hagh, Cyp2d9, Maff

Gene list: Heterocronic Parabiosis Yg Manfhet GSE123117 3
Study: GSE123117
